# Dabrafenib_SW 1271

Organism: Homo sapiens
Source: Harmonizome dataset Tahoe Therapeutics Tahoe 100M Perturbation Atlas
Set type: drug perturbation
Association: gene-drug perturbation associations by differential expression of gene following drug perturbation
Measurement: gene expression by RNA-seq

Dabrafenib perturbation in SW 1271 cell line (Tahoe Therapeutics)

Increased expression (100):
HSP90B1, ITGA2, VIM, PALM2AKAP2, AKAP12, CD44, MACF1, HSP90AA1, THSD4, FMNL2, ANGPTL4, IGFBP3, BIRC3, MAP4K4, HSP90AB1, PITPNC1, ITGB1, ZSWIM6, ASPH, TM4SF1, LDHA, HIVEP2, PPP1R15A, SQSTM1, MCL1,
SMAD3, BASP1, ERRFI1, SLC4A7, MSN, FLNA, HOOK2, SOD2, SERPINE1, HSPA8, ABTB2, APLP2, MYH9, PPFIBP1, BHLHE40, ANXA1, MYO10, ANXA2, DYNC1H1, ANTXR2, COG5, SLC2A3, IQGAP1, RPL19, SPTAN1,
CALM1, CRIM1, TIMP1, MT2A, SVIL, PYGL, CALR, LRRFIP1, NFKB1, TUT7, DSCAM, TMSB10, MMP10, ELL2, MAP2K1, NFAT5, PLEC, IGF2BP3, NUMA1, CHD1, TNIP1, CSNK1A1, MYO9B, B2M, DOCK4,
NAP1L1, DUSP6, YWHAZ, HNRNPU, SETX, ENO1, HBEGF, IRAK2, CTTN, RPS12, EEF2, ERC2, CANX, GOLGB1, ACTN1, HNRNPA1, AKAP13, ARRDC3, DDX5, RPS17, SDC4, NPM1, NT5E, LAMB1, AGAP1

Decreased expression (100):
- GAPDH (glyceraldehyde-3-phosphate dehydrogenase)
- TAS2R14 (taste 2 receptor member 14)
- EIF2S2 (eukaryotic translation initiation factor 2 subunit beta)
- GBE1 (1,4-alpha-glucan branching enzyme 1)
- RBM39 (RNA binding motif protein 39)
- IL1RAP (interleukin 1 receptor accessory protein)
- SNX14 (sorting nexin 14)
- FUS (FUS DNA/RNA binding protein)
- DPYD (dihydropyrimidine dehydrogenase)
- NAV2 (neuron navigator 2)
- HMGA2 (high mobility group AT-hook 2)
- PTPRK (protein tyrosine phosphatase receptor type K)
- WSB1 (WD repeat and SOCS box containing 1)
- RAD51B (RAD51 paralog B)
- APOLD1 (apolipoprotein L domain containing 1)
- SAMD4A (sterile alpha motif domain containing 4A)
- CNOT2 (CCR4-NOT transcription complex subunit 2)
- ARMH4 (armadillo like helical domain containing 4)
- EGR1 (early growth response 1)
- DLG1 (discs large MAGUK scaffold protein 1)
- SMC4 (structural maintenance of chromosomes 4)
- TOP2A (DNA topoisomerase II alpha)
- GCC2 (GRIP and coiled-coil domain containing 2)
- SEMA3C (semaphorin 3C)
- ZNF609 (zinc finger protein 609)
- CENPE (centromere protein E)
- COL5A1 (collagen type V alpha 1 chain)
- ATXN1 (ataxin 1)
- BLTP1 (bridge-like lipid transfer protein family member 1)
- SCAPER (S-phase cyclin A associated protein in the ER)
- NSD2 (nuclear receptor binding SET domain protein 2)
- VGLL4 (vestigial like family member 4)
- SCGB2B2 (secretoglobin family 2B member 2)
- SMYD3 (SET and MYND domain containing 3)
- TRPC1 (transient receptor potential cation channel subfamily C member 1)
- SPATS2L (spermatogenesis associated serine rich 2 like)
- PFN1 (profilin 1)
- NUCKS1 (nuclear casein kinase and cyclin dependent kinase substrate 1)
- MYOF (myoferlin)
- VCL (vinculin)
- CENPP (centromere protein P)
- DYNC2H1 (dynein cytoplasmic 2 heavy chain 1)
- NUCB2 (nucleobindin 2)
- MTHFD1L (methylenetetrahydrofolate dehydrogenase (NADP+ dependent) 1 like)
- ZBTB1 (zinc finger and BTB domain containing 1)
- IGF1R (insulin like growth factor 1 receptor)
- RERE (arginine-glutamic acid dipeptide repeats)
- PRH1 (proline rich protein HaeIII subfamily 1)
- ANLN (anillin, actin binding protein)
- DYNLRB1 (dynein light chain roadblock-type 1)
- TUT4 (terminal uridylyl transferase 4)
- IGF2 (insulin like growth factor 2)
- RPLP1 (ribosomal protein lateral stalk subunit P1)
- MSI2 (musashi RNA binding protein 2)
- DENND5B (DENN domain containing 5B)
- IGFBP4 (insulin like growth factor binding protein 4)
- FARP1 (FERM, ARH/RhoGEF and pleckstrin domain protein 1)
- KCNQ5 (potassium voltage-gated channel subfamily Q member 5)
- CKAP5 (cytoskeleton associated protein 5)
- SYCP2 (synaptonemal complex protein 2)
- ELF2 (E74 like ETS transcription factor 2)
- TIMP2 (TIMP metallopeptidase inhibitor 2)
- LAMA5 (laminin subunit alpha 5)
- MTPN (myotrophin)
- EFNA5 (ephrin A5)
- PCED1B (PC-esterase domain containing 1B)
- SEPTIN7 (septin 7)
- S100A6 (S100 calcium binding protein A6)
- CCNI (cyclin I)
- ATXN2 (ataxin 2)
- TTC19 (tetratricopeptide repeat domain 19)
- ECT2 (epithelial cell transforming 2)
- CDK14 (cyclin dependent kinase 14)
- FNIP1 (folliculin interacting protein 1)
- BCAS3 (BCAS3 microtubule associated cell migration factor)
- BICRAL (BICRA like chromatin remodeling complex associated protein)
- WDR45B (WD repeat domain 45B)
- HMGB1 (high mobility group box 1)
- RPS21 (ribosomal protein S21)
- SPDL1 (spindle apparatus coiled-coil protein 1)
- DEK (DEK proto-oncogene)
- CAMK2D (calcium/calmodulin dependent protein kinase II delta)
- USO1 (USO1 vesicle transport factor)
- LUC7L2 (LUC7 like 2, pre-mRNA splicing factor)
- PTPRM (protein tyrosine phosphatase receptor type M)
- AP2B1 (adaptor related protein complex 2 subunit beta 1)
- SCARB2 (scavenger receptor class B member 2)
- AP3B1 (adaptor related protein complex 3 subunit beta 1)
- TPX2 (TPX2 microtubule nucleation factor)
- DCAF7 (DDB1 and CUL4 associated factor 7)
- UBE3A (ubiquitin protein ligase E3A)
- SP4 (Sp4 transcription factor)
- TP53 (tumor protein p53)
- KDM5A (lysine demethylase 5A)
- PPIB (peptidylprolyl isomerase B)
- HACE1 (HECT domain and ankyrin repeat containing E3 ubiquitin protein ligase 1)
- MAP1LC3B (microtubule associated protein 1 light chain 3 beta)
- RFC3 (replication factor C subunit 3)
- PRR11 (proline rich 11)
- PRELID2 (PRELI domain containing 2)
